CPC005 VCAP 6H-geldanamycin-10.0
Homo sapiens, Enrichr library LINCS L1000 Chem Pert

Set type: genes differentially expressed after treatment with a drug or compound
Resource: https://clue.io/

Up-regulated or higher (51):
MNAT1, AGRN, CD33, HSP90B1, CRB1, APEH, POLG2, COL11A2, AMZ2, EML3, JUN, IL22RA1, RBM15B, CAPRIN1, CRIM1, ATG4B, AKAP8L, PPARG, COPZ2, ACRV1, STIMATE, CASKIN2, FGA, CCR3, HSPH1,
ZNF586, IFI44L, CENPC, CALM1, ASIC2, RRP8, BSPRY, ASRGL1, ANKRD12, NREP, CD81, PHGDH, MELK, MYLK, GRID2, PTK2B, HADHA, CLN3, AMT, STX1A, ADD3, DICER1, UBE3B, MAN2B1, KLHL21,
EDA

Down-regulated or lower (19):
- ASAP2 (ArfGAP with SH3 domain, ankyrin repeat and PH domain 2)
- CALU (calumenin)
- COPZ1 (coat protein complex I subunit zeta 1)
- GABRQ (gamma-aminobutyric acid type A receptor subunit theta)
- MFNG (MFNG O-fucosylpeptide 3-beta-N-acetylglucosaminyltransferase)
- POLR1HASP (POLR1H antisense, pseudogene)
- ZNF839 (zinc finger protein 839)
- ZNF84 (zinc finger protein 84)
- ZNF93 (zinc finger protein 93)
- ZNHIT1 (zinc finger HIT-type containing 1)
- ZNRF4 (zinc and ring finger 4)
- ZP2 (zona pellucida glycoprotein 2)
- ZPBP (zona pellucida binding protein)
- ZRSR2 (zinc finger CCCH-type, RNA binding motif and serine/arginine rich 2)
- ZSCAN12 (zinc finger and SCAN domain containing 12)
- ZSCAN16 (zinc finger and SCAN domain containing 16)
- ZYX (zyxin)
- ZZEF1 (zinc finger ZZ-type and EF-hand domain containing 1)
- ZZZ3 (zinc finger ZZ-type containing 3)
